Organism: Homo sapiens
Source: Enrichr library LINCS L1000 Chem Pert
Set type: genes differentially expressed after treatment with a drug or compound
Resource: https://clue.io/

Up-regulated or higher (46):
ASRGL1, RAB31, NFX1, DCP1A, SMYD3, LYRM1, GREM2, EP300, RBM15B, EDNRB, OXA1L, CDHR1, ALDOB, MBNL2, HLA-DRA, CCDC33, PRB1, ATAD2, PUM2, CCDC40, ACTL7A, PTK2B, JUN, CEP97, RRP8,
ERGIC3, SYNGR3, DYNC2LI1, TMEM258, AGXT, SNCA, CD81, ADH5, GRID2, CLN3, LSM14A, ATP9A, GDI2, GMNN, SOX11, POLD4, CANT1, CLDN18, BNC2, DICER1, CACNA1I

Down-regulated or lower (19):
ABCC8 AOX1 ATN1 BIN3-IT1 C1QA CARD9 CCDC144A CEP85 COPB2 CRAT DBI EIF2B3 FKBP14 H2BC8 IREB2 LHCGR NREP PLS1 TDRD3

Set: CPC010 VCAP 24H-t0516-4420-10.0
